# Zotarolimus

Organism: Homo sapiens
Source: Harmonizome dataset DeepCoverMOA Drug Mechanisms of Action
Set type: drug perturbation
Association: gene-small molecule associations by differential expression of gene following small molecule perturbation
Measurement: protein expression by mass spectrometry

High expression (99):
PDCD4 ABHD4 HBA1 CYP24A1 ECHDC3 MT2A SEC11C PBXIP1 CYBA CCT6B ACTMAP REX1BD KLHL36 ULK1 LAMB2 GNAZ DKK1 PCMTD2 MAFF FTL GOLM2 SCARA3 ZFTRAF1 FBXL20 SPSB3
ZC3H6 SIVA1 ACSM3 MSRB2 KLHDC2 MAP2 CBX7 IRS2 AHNAK2 MT1X LAMB3 BBS10 COQ8A PPP2R5C TDRD9 SLC25A52 HECA MUTYH CYP4F11 UNG NME3 GPATCH2L NDRG1 HLA-F NPHP4
HMOX1 PRSS23 EGR1 GAS6 TRAPPC6A STMN2 SERPINE1 HID1 TMEM260 NMRAL1 FOXRED2 TYSND1 PIR CHMP1B MSLN FBXL8 PEMT H6PD SEC24D MT1E ZNF160 CHKB TMOD2 NIPSNAP3A LZTFL1
SULT1A1 SPATA20 DUSP4 HNF4A TMTC2 CPA4 BET1 PNPLA2 FUNDC2 FZD1 ATG13 CCDC9 PTGES TMEM129 SULT1A3 PPT1 WDTC1 NEBL PGM3 CNTRL NTSR1 TMEM179B SIGIRR FTH1

Low expression (99):
DIPK1B, SESN2, NAGS, STC2, AURKAIP1, PCSK9, CABLES1, HERPUD1, ZRANB1, NABP1, SLC1A4, AEBP2, CALCOCO2, RCHY1, GCH1, PSAT1, HMGCR, HMBOX1, PLK1, CCDC158, SH2D5, CADPS, MTMR4, ZCCHC2, MKLN1,
IFRD1, CEP72, ARMC7, TTLL4, NR1D2, TUBE1, HNRNPU, SHCBP1, CPNE8, DIXDC1, TET2, CENPE, AAGAB, MCPH1, SLC1A5, GTF2A1, SLC7A5, RFK, TRIM62, ABTB2, CPNE5, ASNS, EIF1AD, GPT2, BUB1,
SLC7A11, SLC1A3, HMGCS1, AGAP1, YPEL5, C1orf226, SON, DOHH, CDC34, FARP2, TUFT1, TFAP2E, ACBD6, RNF111, POLR1H, BAIAP2, AEN, SMOX, SMTN, CCNB1, UCK2, CCDC170, CCNB2, LPIN1, XTBD1,
SLC7A6, ABCF2, METTL2A, ASAP3, CCDC66, STEAP1, PEX5, AURKA, SLC3A2, PRAME, CLCN5, NAV3, NECAP1, BMPR1A, UBE2C, SEC14L1, AMOTL1, MAPKBP1, CHKA, SEMA7A, CPAP, FAM193A, SCD, IPPK

Link: https://pubchem.ncbi.nlm.nih.gov/compound/9876378
